# EMF-sumo1-5

Organism: Homo sapiens
Source: Enrichr library LINCS L1000 Chem Pert Consensus Sigs
Set type: genes differentially expressed after treatment with a drug or compound
Resource: https://maayanlab.cloud/sigcom-lincs/#/Download

Up-regulated or higher (246):
ADAMDEC1 ADH5 ADIPOQ ADIRF ADRA2A AK4 AKAP1 AKR1C1 AKR1C2 AKR1C3 AMIGO2 ANPEP APOA1 APOB ARL3 ASF1B ATOX1 ATP5PD AZGP1 B4GAT1 BSG BST2 C3 CA12 CA2
CAV1 CBR1 CCL19 CCNA2 CD99 CDC20 CDC25A CDCA4 CENPB CENPX CFTR CKS2 CLIC2 CLU COXFA4 CPM CREB3 CRIP1 CRYBG1 CTSH CYB5A DAD1 DAP DERA DKK3
DLK1 DNAJA3 DPP4 DPYSL3 EIF1AY EMC7 ENC1 ENOPH1 ENPP2 EPN2 EPS8 EREG FABP6 FCER1A FERMT1 FHL1 FHOD3 FILIP1L FLG FMO5 FN1 FOXA1 FOXF1 FXYD3 GAPDH
GATM GINS1 GNG11 GOLT1B GPX1 GREB1 GZMB HELLS HIGD1A HLF HMGCS2 HNMT HOPX HOXB2 HSD11B1 HSPA8 IARS2 ID3 IDH2 IFI44 IFI44L IFIT1 IFIT5 IFITM3 IGFBP2
IKZF1 IL1R1 IL1R2 IL7R IMP3 IMPA2 ISG15 JMJD6 KANK1 KAT2B KCNN4 KLK11 KRT23 LCMT2 LDB3 LEP LGALS1 LGALS3BP LMO3 LSM1 LYPLA1 MAGOHB MANF MANSC1 MME
MRPL15 MRPL17 MRPS12 MRPS28 MRTFB MSMB MT1E MX1 MXRA7 NAT1 NCAPD3 NCKIPSD NDUFA8 NDUFAB1 NDUFB3 NDUFB5 NGRN NME1 NPR3 NPY NQO1 NRGN NT5E NTRK2 NXT1
OAS1 OIP5 ORMDL2 P2RY14 PAX5 PCSK6 PDE2A PEA15 PGAM1 PID1 PLAC8 PLCL1 PLCXD1 PLIN1 PLK1 PLXNA2 PMM2 POLE2 POLR3K PPARG PPIC PPIF PPIH PPP1R3C PPP2R1B
PRDX2 PRDX4 PSMG1 PTGER2 PTGER3 PYGB RAB25 RANBP1 RBM7 RCAN2 RGL1 RHOBTB3 RIN2 RNASE1 RNASEH2A RPA3 RPP38 RRS1 RTP4 SALL2 SAP30 SCGB2A1 SCNN1A SCRG1 SCUBE2
SDC1 SDC2 SDC4 SEMA3C SERPINA1 SERPINA3 SERPINA5 SETMAR SFRP1 SH3GL3 SHB SLC38A1 SLC39A8 SLCO4A1 SNRNP25 SNRPG SOCS1 SPINK1 SRC SRM ST18 STAP2 STXBP6 SYNGR2 SYNM
TCF21 TF THBS1 THYN1 TIMM8B TLR4 TMEM14B TMEM70 TMPRSS2 TOR3A TPBG TRAPPC4 TRIM22 TRMT13 TSEN2 UCP2 UQCR11 VWF WNT5A ZNF232 ZNF586

Down-regulated or lower (244):
ABHD4, ADGRG2, ADGRG6, AEBP1, AGR2, AGTPBP1, AIM2, AKAP12, AKR1B1, ALDH1A3, ALOX5AP, AMDHD2, ANK3, ANKRD10, ANKRD11, APOBEC3B, ARMCX3, ARMCX6, ASNS, ASPN, ASS1, ATF3, ATF4, ATP1B2, ATP1B3,
ATP2B1, AZU1, BAZ2B, BCAS3, BEX3, BGN, BIRC2, BLVRB, BMP7, BRD2, CADM1, CAMP, CAPRIN2, CARS2, CCN3, CCNB1, CD163, CD44, CD55, CDIPT, CDK5RAP3, CDKN1C, CEMIP, CHAC1, CHGB,
CISD1, CLCN4, CLIC5, COL11A1, CP, CRISPLD2, CRY1, CTBP2, CTH, CTSK, CXCL1, CXCL12, CXCL2, CXCL8, CYBB, CYFIP2, CYP1B1, CYP4F3, DDIT4, DENR, DHCR7, DLD, DUSP5, ECPAS, EIF4B,
EIF5, EML3, EPCAM, ERG28, F2RL1, FAM117A, FCER1G, FCGR3B, FOSB, FOSL1, FOXC1, FOXJ3, FOXO3, FUT8, FXR1, FZD7, GADD45B, GAL, GALC, GALNT3, GAS6, GCH1, GLS, GNPTAB, GOLGA8A,
GOLGA8H, GPM6B, HAMP, HBEGF, HDAC9, HGF, HMGCS1, HMOX1, HOXA5, HS3ST2, HSPA2, IL32, IL6, INHBA, INPP5F, INSIG1, IRS2, ITGAM, ITGBL1, JARID2, JMJD1C, JUND, KAZN, KCNJ16, KCNN2,
KLF10, KLF5, KLF6, KRT19, LASP1, LCN2, LIPG, LRRC15, LSS, LTA4H, LUM, LXN, MAFB, MAPKAPK2, MBNL2, MCOLN1, MED13L, MGP, MICAL2, MICU2, MLF1, MMP10, MMP7, MNT, MPPED2,
MSLN, MSRA, MSRB1, MTA1, MTHFD2, MXRA5, MYO1B, N4BP2L2, NADSYN1, NAMPT, NAP1L2, NEFM, NID2, NOTCH2NLA, NPIPB3, NPL, NR4A2, NRN1, NT5C2, NUTF2, OAT, OGA, OLFML2B, OPN3, PACSIN3,
PAK1, PCDH9, PCSK1, PDCD4, PDLIM2, PEG10, PGGHG, PGLS, PLAT, PLAU, PLAUR, PLK2, PLSCR4, PLXNC1, PODXL, POLG2, POSTN, PPFIA1, PTN, QPCT, RAD21, RADX, RARRES1, RHOF, RIN3,
SATB2, SDCBP, SEL1L3, SELENOP, SFRP4, SHMT2, SIGIRR, SLC7A1, SLC7A7, SLPI, SPINT2, SPOCK2, SQLE, STEAP3, STK10, STK26, STUB1, SULT1A1, SUSD6, TAGLN, TAPBP, TBL1X, TENM3, THBD, THBS2,
TM4SF1, TNFAIP2, TRIM44, TSPAN13, TUBB2B, UCHL1, UGCG, VAT1, VPS28, VPS37B, VPS4B, WDR19, WDR6, WT1, XPOT, YPEL5, ZC3H11A, ZCCHC8, ZMYM2
